Gene list: chloropyramine-4414
Species: Homo sapiens
Database: Enrichr library Old CMAP
Set type: genes differentially expressed after treatment with a drug or compound
Resource: http://www.broadinstitute.org/cmap/

Up-regulated or higher (100):
- ADAM22 (ADAM metallopeptidase domain 22)
- ADAMTS13 (ADAM metallopeptidase with thrombospondin type 1 motif 13)
- ADGRB3 (adhesion G protein-coupled receptor B3)
- ADGRE1 (adhesion G protein-coupled receptor E1)
- AJAP1 (adherens junctions associated protein 1)
- AMPD3 (adenosine monophosphate deaminase 3)
- ASPH (aspartate beta-hydroxylase)
- BAAT (bile acid-CoA:amino acid N-acyltransferase)
- BCL2L10 (BCL2 like 10)
- BCO1 (beta-carotene oxygenase 1)
- BEST2 (bestrophin 2)
- CALB2 (calbindin 2)
- CALCR (calcitonin receptor)
- CASP2 (caspase 2)
- CDKN1C (cyclin dependent kinase inhibitor 1C)
- CELF2 (CUGBP Elav-like family member 2)
- CEP135 (centrosomal protein 135)
- CEP41 (centrosomal protein 41)
- CFAP410 (cilia and flagella associated protein 410)
- CHST2 (carbohydrate sulfotransferase 2)
- CHST3 (carbohydrate sulfotransferase 3)
- COL9A3 (collagen type IX alpha 3 chain)
- CPEB3 (cytoplasmic polyadenylation element binding protein 3)
- CRYBG2 (crystallin beta-gamma domain containing 2)
- CXCR2 (C-X-C motif chemokine receptor 2)
- CYP2A7 (cytochrome P450 family 2 subfamily A member 7)
- DAPK2 (death associated protein kinase 2)
- DIO2 (iodothyronine deiodinase 2)
- EXOSC1 (exosome component 1)
- F5 (coagulation factor V)
- FBN1 (fibrillin 1)
- FBN2 (fibrillin 2)
- FEZ2 (fasciculation and elongation protein zeta 2)
- FST (follistatin)
- GLRB (glycine receptor beta)
- GNA15 (G protein subunit alpha 15)
- GNG7 (G protein subunit gamma 7)
- GRIK5 (glutamate ionotropic receptor kainate type subunit 5)
- GRIN1 (glutamate ionotropic receptor NMDA type subunit 1)
- GULP1 (GULP PTB domain containing engulfment adaptor 1)
- H3C11 (H3 clustered histone 11)
- HMG20B (high mobility group 20B)
- HS3ST1 (heparan sulfate-glucosamine 3-sulfotransferase 1)
- HSPA6 (heat shock protein family A (Hsp70) member 6)
- IL18RAP (interleukin 18 receptor accessory protein)
- ITM2C (integral membrane protein 2C)
- ITPK1 (inositol-tetrakisphosphate 1-kinase)
- KCNJ8 (potassium inwardly rectifying channel subfamily J member 8)
- KIF24 (kinesin family member 24)
- KIFC3 (kinesin family member C3)
- LGALS8 (galectin 8)
- LINC01711 (long independently transcribed non-coding RNA 1711)
- MAFF (MAF bZIP transcription factor F)
- MAL (mal, T cell differentiation protein (MAL blood group))
- MALL (mal, T cell differentiation protein like)
- MCAM (melanoma cell adhesion molecule)
- MUC5B (mucin 5B, oligomeric mucus/gel-forming)
- MVB12B (multivesicular body subunit 12B)
- MYH11 (myosin heavy chain 11)
- NR3C2 (nuclear receptor subfamily 3 group C member 2)
- OLFM1 (olfactomedin 1)
- OMG (oligodendrocyte myelin glycoprotein)
- OR52A1 (olfactory receptor family 52 subfamily A member 1)
- PCK1 (phosphoenolpyruvate carboxykinase 1)
- PDE4DIP (phosphodiesterase 4D interacting protein)
- PDIA2 (protein disulfide isomerase family A member 2)
- PEG10 (paternally expressed 10)
- PKNOX1 (PBX/knotted 1 homeobox 1)
- PLCL2 (phospholipase C like 2)
- PLVAP (plasmalemma vesicle associated protein)
- POPDC3 (popeye domain cAMP effector 3)
- PTGDS (prostaglandin D2 synthase)
- RAB33A (RAB33A, member RAS oncogene family)
- RAB6A (RAB6A, member RAS oncogene family)
- RBBP9 (RB binding protein 9, serine hydrolase)
- RELB (RELB proto-oncogene, NF-kB subunit)
- RHAG (Rh associated glycoprotein)
- RHOBTB2 (Rho related BTB domain containing 2)
- RNF5 (ring finger protein 5)
- RUNX3 (RUNX family transcription factor 3)
- SH2D2A (SH2 domain containing 2A)
- SLC48A1 (solute carrier family 48 member 1)
- SLC6A6 (solute carrier family 6 member 6)
- SLC6A8 (solute carrier family 6 member 8)
- SLCO2A1 (solute carrier organic anion transporter family member 2A1)
- SLN (sarcolipin)
- SPEG (striated muscle enriched protein kinase)
- SPRR1B (small proline rich protein 1B)
- SRC (SRC proto-oncogene, non-receptor tyrosine kinase)
- SSX3 (SSX family member 3)
- STAT6 (signal transducer and activator of transcription 6)
- STK24 (serine/threonine kinase 24)
- SVEP1 (sushi, von Willebrand factor type A, EGF and pentraxin domain containing 1)
- TCF12 (transcription factor 12)
- TNFRSF25 (TNF receptor superfamily member 25)
- TREX1 (three prime repair exonuclease 1)
- VWA5A (von Willebrand factor A domain containing 5A)
- ZFP64 (ZFP64 zinc finger protein)
- ZNF154 (zinc finger protein 154)
- ZNF589 (zinc finger protein 589)

Down-regulated or lower (100):
PCDHGB5, KCNS1, ZNF10, WFDC2, CUL9, TAB1, ZNF76, RASSF1, CRIP1, OVOL1, CHRNB2, CNR2, MX2, VIPR1, LOC100134713, DGKQ, FBXL7, IFI6, HSD17B14, MEGF6, LMNB1, CPNE7, PYCR3, SLC2A11, UNC93B1,
ROM1, NMU, TPSG1, SEMA4D, FBXL2, ERCC2, GSTCD, HDAC7, KLK5, ZMAT5, C1orf54, OAS3, ALOX15, CD3D, OR12D2, ZBTB22, USP20, ERN2, LYRM9, HHAT, BICDL1, CCDC85C, PLCD1, LRRC20, SPRR2B,
PRAMEF11, DGAT1, SPINK4, RORC, TTLL1, GPR27, IL2, SRD5A3, USP18, TMA16, LRP3, LINC01963, PORCN, BTF3P11, ZNF304, THNSL2, RAB40C, TRABD, ACTL8, GK3, H1-3, BCL2L2, CYP4F11, SLC12A8, IFIT1,
TCHH, SEMA4A, CORT, LRRC61, IFI27, FSTL3, TPT1P8, ZFHX2, FBXW4P1, IRF9, CALML5, TAS2R10, NXPH4, MUC3A, RIN2, CDHR2, FMO4, CYP26A1, TRDMT1, UNC119, LHX6, SLC12A6, MINDY3, LMO2, INF2
